CPC018 SKB 24H-papaverine hydrochloride-10.0
Homo sapiens, Enrichr library LINCS L1000 Chem Pert

Set type: genes differentially expressed after treatment with a drug or compound
Resource: https://clue.io/

Up-regulated or higher (37):
ADCK2, ADSS2, ALDH3A2, APOA1, ATP2B1, BBIP1, CARD10, CASQ2, CPNE6, CPOX, DIPK2B, GPALPP1, GYS1, HAVCR1, IGFBP2, IGHM, IL17RC, KAT7, KHDRBS3, KIF22, LDHC, MISP, MMP1, NFKBIA, NR0B1,
NR0B2, NRG1, NUBP2, PHC1, PKLR, PPP2R5C, PRY, REEP4, SEC63, SMC3, WNT7A, WSB2

Down-regulated or lower (62):
AVEN, BABAM2, BCLAF1, BHLHE41, C11orf71, C6orf62, CAPN10, CCDC25, CCL8, CCR9, CD7, CDH6, CDKN1A, CENPC, CHD8, CLNS1A, COL4A3, CST8, DHRS2, DNAH3, DNTTIP2, DUSP3, EIF3M, EIF4B, EML3,
EPB41L2, FAM182B, GET3, H2AC11, HADHA, HIF3A, IDH2, IKBKB, KIF5C, KIFBP, KIR3DL1, LMF2, LOXL1, LRRC15, MAPKAPK5, NAV2, NTRK2, ODR4, P4HA2, PLK1, PLP1, PLS3, PLSCR2, PPAT, PPP1R7,
REX1BD, RFPL2, SEC22B, SERPINB3, SIKE1, SLC22A1, SLC29A1, TSSK2, ZNF783, ZNF79, ZNHIT2, ZNHIT6
